Gene set: Partially Exhausted Beneficial Teplizumab GSE85531 1
Species: Homo sapiens
Database: Enrichr library RNAseq Automatic GEO Signatures Human
Study: GSE85531
Set type: genes differentially expressed between conditions of a GEO RNA-seq study

Up-regulated or higher (250):
APOBEC3C, SMN2, MED20, SLAMF7, CMC1, P2RY14, SGO1, CCSER2, GPR68, PTRH1, TRBV7-9, MLC1, SFPQ, GZMA, AC007192.4, XCL1, CENPO, CERKL, BRI3BP, FASLG, WEE1, LRP2BP, NOMO3, C12orf75, SCN3A,
APOBEC3G, RNF4, MT1X, NACA3P, HMGB1P5, KIR2DS2, CHST12, TAF5L, NCR3, LYAR, CD81, DCUN1D5, DNAJC17, CH507-9B2.1, UBXN8, FOCAD, SLBP, PRKX, RSPH9, YARS1, ABHD17C, HARBI1, CRIM1, NCAM1, TRGV10,
DYNLL1, SLC4A4, CHN2, RBM15, MCOLN2, DNAJC1, IL2RB, ST6GALNAC6, HCN2, SAPCD2, MSH6, AMZ2, ZNF77, SLCO4A1, SNRNP25, TMEM200A, NKG7, RPL39L, TERF1, RRAS2, SERF1A, JMJD6, SLC35G2, PNP, GTF3A,
CXCR3, SH2D1A, PYHIN1, STYK1, LDAH, GZMK, ZBTB38, STAMBPL1, ADGRG5, CRTAM, RGS9, STOM, WHAMM, SAMD3, CTSC, EOMES, PDIA3, RFTN1, DGCR6, CASP3, C3orf38, PDSS2, TRIM26, PREP, TBX21,
KLRG1, MATK, ASCL2, XCL2, STK17A, GPD2, IDH2, KLRC4-KLRK1, SRP14, TRDV1, ZNF831, ACAT2, PCNA, SLC2A1, CFAP298, FN3K, KIR2DS4, CCZ1B, SPTSSB, S1PR5, CXXC5, RCL1, MSC, ALKBH1, HPS3,
MRPL23, CBLB, OTUD7B, HOPX, CCR5, PRKCB, MNAT1, PRKCH, PTGER2, KMT5A, PDGFD, CD160, PAM, RAD51D, GATC, HCST, HIC1, ALS2, CPLANE2, EBPL, CTSW, VCF1, PIP4K2A, SP4, ACSL5,
TPST2, PTPN4, SLAMF6, RNF115, DLG3, CDYL2, KLRD1, SYNE1, TBC1D22B, RAB29, GNG2, VANGL1, SFMBT2, GOLIM4, MREG, IGFBP4, TIGIT, CEP78, PPP2R2B, BAK1, PNO1, CDC26, RP11-665C16.9, CD8B2, DERL1,
RP11-277P12.6, CDKN2A, KLRK1, MRPL36, TRAPPC4, CTPS1, RASGEF1B, MTMR2, CD8A, TERF2IP, COL26A1, C9orf40, YWHAQ, PLAAT3, PRR5L, RAD23B, MCM2, GEMIN8, TAOK3, GPR171, TRBV6-5, STK39, POFUT4, SERPINB9, ORMDL3,
PTPN22, GLCCI1, TOX, MT2A, GSTT1, USP28, DNAJC2, MEX3C, SAP30, FCRLB, KIF21A, YPEL1, ZCCHC17, SACK1D, CRLS1, SRBD1, WDR25, EIF4A3, RP11-544M22.13, DSP, ROMO1, PUDP, BLTP3A, GNLY, GSDMA,
SCLY, GMNN, PRF1, GZMH, SELENOS, GZMB, HAUS8, SLC27A2, ACTR5, NAA35, CCL5, ZRSR2, ELOVL6, PDCD1, RUNX3, PLAAT4, ACTA2, ARL4C, TGFBR3, PACSIN1, ARPC5L, CCL4L2, LIN52, GZMM, INTS4

Down-regulated or lower (250):
ABCA11P, AC004556.1, ACSS2, ACVR2A, ADAM23, ADAMTS6, AIG1, ALPL, ALS2CL, ANKRD24, ANKRD36BP2, ANO9, APH1B, ARHGEF10, ARHGEF7, ARRDC4, ATP9A, AZIN2, B4GALNT4, BCL9, BICDL2, BMX, BTBD8, C1orf115, CAMK1D,
CAMSAP2, CBLN3, CBY1, CCDC13, CCT8P1, CD99P1, CDC42EP1, CDH26, CFH, CHN1, CHURC1, CLTCL1, CMBL, CPA5, CSRNP1, CTC-575D19.1, CTD-2021A8.2, CTD-3092A11.1, CTH, CTSF, CTTN, DCHS1, DECR2, DGKK, DHRS12,
DNAAF9, DNHD1, DOCK3, DOCK7, DPY19L2, ENGASE, ENO2, EPHA1, EPHB6, ERICH1, FAM153A, FAM153B, FAM153CP, FAN1, FBLN7, FHIT, FLT1, FOLR3, GAA, GAL3ST4, GDPD5, GFOD3P, GGT7, GLIS2, GOLGA6L4,
GOLGA6L9, GPR141, GPR157, GPRASP1, GPRASP2, GSTM4, GYPE, H2AC18, H6PD, HLA-V, HOOK1, HTR7P1, IFT56, IGLV7-46, INCA1, INSL3, IPO5P1, JAM3, KCNH3, KIF28P, KLF11, KLHL3, KRT73, KRT8, LAMB2,
LGALSL, LOXL2, LRP6, LRRC32, LZTS1, MAGI2, MAN1C1, MAST4, MATN1, MCF2L, MDK, MFGE8, MIEF2, MILR1, MORN1, MYBPC3, MYO15B, MYO7A, NBPF26, NBPF3, NBPF8, NCKAP1, NEFL, NHSL3, NLGN2,
NOL4L, NRIP3, NUP43, OAZ3, OTX1, PADI2, PADI4, PCYOX1L, PDK1, PDZD7, PER3, PEX11A, PEX5, PFN1P2, PGBD1, PI16, PI4KAP1, PKD1P5, PLA2G12A, PLD6, PLEKHG4, PLEKHG5, POMZP3, PPFIA4, PPIEL,
PPM1F, PPP1R3E, PRG4, PSD, PSD3, PTPN13, RAB3IP, RCN1P2, RFTN2, RGS12, RGS5, RGS6, RHPN1, RNF215, ROBO1, ROBO3, RP11-274B21.3, RP11-313P13.4, RP11-419C5.2, RP11-723O4.6, RP11-763B22.3, RP4-756H11.5, RP5-1187M17.10, RPH3AL, RPL13P12,
RPL4P4, RPSAP14, RRP12, RUSC2, SARDH, SAXO4, SCNN1D, SDHAP3, SEC14L2, SEMA6A, SEMA6C, SEPTIN14, SHISA4, SLC11A2, SLC12A1, SLC16A10, SLC18A2, SLC22A17, SLC25A29, SLC37A3, SMIM1, SNED1, SPATA6, SPEF2, SPEG,
SPIN3, SPON1, ST6GALNAC2, STX2, SUSD4, SYNPO2, TBC1D30, TBC1D4, TCTN2, TEAD2, TGFB3, TGFBI, THBS3, THNSL2, TMIE, TMTC1, TNFRSF25, TNK1, TNNT3, TRBV12-3, TRIM2, TRIM6, TRPC1, TSC22D1, ULK2,
VIPR1, VWA7, WDFY2, WHAMMP2, ZBTB46, ZC3H12B, ZCCHC14, ZDBF2, ZDHHC11, ZDHHC11B, ZFP28, ZNF205, ZNF251, ZNF337, ZNF415, ZNF438, ZNF460, ZNF462, ZNF506, ZNF554, ZNF558, ZNF662, ZNF815P, ZNRF3, ZP3
